# Epo Progenitor Erythroid Hbbp1 GSE136235 1

Organism: Homo sapiens
Source: Enrichr library RNAseq Automatic GEO Signatures Human
Set type: genes differentially expressed between conditions of a GEO RNA-seq study

Up-regulated or higher (250):
KIAA1143 ARID5B C21orf91 ITGAM ZNF236 KRT5 MANBA EIF4B POMK HNRNPA3P6 HDC NAIP ITGAX YES1 PTPRJ TMEM167B DLGAP4 AAK1 TPM4 GM2A USP3 SMG1P1 SSH1 SYT15 SRP9P1
PPP1R18 CASTOR1 IGF1R ZNF700 CICP14 SPTBN2 VIM ZBTB20 PLP2 RNF169 CNR2 CREB3L2 SLC24A3 TULP4 MTCL2 ORAI3 ZNF460 H6PD MBNL3 APPL1 NEDD9 MAPK13 C16orf54 EFR3A DOCK8
GAS7 MGA RNF38 CTDNEP1 MAGT1 ANKRD27 SPTAN1 CSTPP1 PTPRC IL10RB SFT2D2 FRY KRTDAP GPR65 CCND2 ADGRE2 FAM13B RPS28P7 SNTB2 AGO3 AIFM3 MDM4 TRIM38 PGPEP1 CHP1
ANKS1A CXADR CD244 SPDYE9 R3HDM1 DNAH1 STAU2 CD83 RP11-124L9.2 TMEM181 TTC39B TOX PDPK2P MYADM SIGLEC6 IPCEF1 TTLL3 ZNF704 EIF3C CYSLTR1 RPL5 PRKCB HNRNPAB HMBOX1 FZD3
CD44 ENPP2 RPS6KA5 CKAP4 RGL1 MAP3K2 UBAP2 LITAF GIT2 RP11-108K14.8 ARHGEF11 GATAD2B ECHDC2 MYD88 REST RSL1D1 ABCC1 LGALS1 ADAM8 ERAP2 SLC40A1 RAP2B SLC4A8 RP11-274B21.2 SLC2A10
SPOPL RP11-411B10.4 CCDC200 SPTBN1 IL33R AHNAK UBE2G1 RRBP1 GOLGA2P5 SLC26A2 IL6R MYO5A MTCO1P12 FOXP1 TGOLN2 LYST FBXO38 NPIPB5 ITK INSR NCOA3 LRRFIP1 CD300C CD53 HEG1
COPB1 USF3 SPDYE11 TMX4 SLC16A3 NAA15 FGFR2 ADGRE5 PPP1R2 NOL9 ANXA5 AHR ISOC1 SLX4IP ATP8B2 CCNI CDR1 TUBA1A CCNG2 SYTL3 TRDC NUP54 LCP2 RBMS2 COL3A1
VPS13C LAMP2 CD37 AGO4 RP11-641D5.1 AC096949.1 HELB ZNF652 ZNF557 CDRT4 MYL9 RREB1 AF011889.5 CDHR5 LPP AP1M1 PLEKHB2 SLC9A1 CTSS NUBPL DENND1B PIK3R6 KAT6B SPATC1L PTPN1
P2RX5 SELENOI HAPSTR1 CTSC ARHGAP17 ZNF121 TAPBP PLA2G15 RCC2 CASP2 IDS RP11-572P18.1 CD164 DMXL2 MDH1 MPV17L SERINC5 ARHGEF2 SCPEP1 LNPEP RC3H1 DENND5A KDM5B KLF7 ZBED6
OSTC FGF13 TOR1AIP2 KRT14 SSH2 PTAFR ZNF440 SGPL1 CPD PDE4A HGSNAT MRPL10 NBPF11 TMEM179B PLEKHA2 ZNF808 CXCL14 STK38L GBE1 EDEM1 LIMK1 APOBR RAB11FIP4 ATAD1 CAPRIN1

Down-regulated or lower (250):
ZFPM1, PLCB3, ZNF579, MRPL14, TSPYL2, MIS18A, NDUFA5, HPSE, KCNH2, BLOC1S4, TRMT112, SVIP, RPS29, RPL37, PKMYT1, NTS, NDUFA3, DDX3Y, ENGASE, H3P6, PTMS, ROMO1, METTL21A, CHTF18, F8A2,
RTN4, ACRBP, TOMM7, FDX2, DTYMK, RP11-250H24.2, CTD-2116N17.1, FASTK, RFC3, EDF1, RPS27, RP11-43F13.1, RPS4Y1, MRPL28, CIP2A, TXLNGY, TUSC1, PGAP6, EIF3CL, RECQL4, NUP35, SLX1B, COX7B, MT-ND3, RPS21,
LAGE3, NUDT1, H2AC18, NDUFB9, SSNA1, RP11-520B13.8, MTHFSD, KMT5C, CCND3, UBE2S, NDUFB3, EMC6, POLR2I, PCED1A, PIN1, CYB5R3, AC007192.4, RPL39, GNA11, BBC3, INAFM1, MZT2B, FKBP8, AKAP19, YIF1A,
C1orf35, NDUFS7, DRAP1, ATP5F1E, C11orf96, CENPA, GOLGA2P7, ZNF580, SP6, CCDC34, UQCC3, OST4, DDT, NCAPH2, RPA3, CDC45, CIAO2B, MCMDC2, ANAPC11, RP1-152L7.5, COX7C, CDKN3, PAK4, ADCK5, PF4,
NAPRT, LRR1, GDF15, EIF1AY, SPHK2, CA1, WNT11, CMC2, CRY1, ATP5MF, RPS28, CENPW, RIC8A, MPST, SFRP5, UQCR11, GADD45A, TMEM240, COG4, ZBTB7B, HMGN5, DDN, TPGS1, UQCC2, UNC13B,
PDAP1, PSMG3, CNOT10, AC004556.1, MRPL33, CCDC106, ID1, TCEAL9, TIGD5, PSMC4, SNX8, ATP5ME, ZNF576, CCDC167, RP11-1035H13.3, COX8A, LYL1, RP11-466H18.1, CTU1, PPP1R3F, PGF, NFKBIB, PYURF, CA2, MIR1199,
RPP21, CH17-264B6.3, PYCR3, GP9, RPL27, PFDN4, EEF1E1, AASS, ATG3, GPANK1, CDPF1, PET100, NDUFA13, GET3, HBQ1, SEMA6C, AQP2, HDDC3, TGFBR3L, CHML, TOLLIP, MIEN1, UBE2M, C15orf40, CKS2,
POLD1, H2AX, SH3GL1, CKS1B, PPP1R12C, PPP1R37, IER5, NRGN, FAM222A, RP1-85D24.1, TSLIG3C, HBD, SAMD1, ASIC4, CDC25A, MTRNR2L6, NDUFA7, TEDC2, IRF2BP1, B4GALT2, POLR2J, POLRMT, NAT14, COXFA4, RING1,
ZNF205, RPL35, EPS8, LLNLF-173C4.1, SKA2, PRR5, UQCC5, SERF2, MARCHF9, HIGD1A, STRA13, HSPA1A, COX6C, ICAM4, INO80B, CHSY3, POMP, SPC25, GMNN, MVB12A, NDUFA1, MTLN, SLC38A9, GNG5, UBA52,
SCAF1, TMEM256, EIF4EBP1, KDM5D, NDUFB1, RP11-192H23.4, RPLP2, NDUFA2, RP11-392E22.9, SIRT6, ELOB, MAP1LC3A, PRKY, HES5, ELOF1, RPL38, UQCR10, RPL41, BOLA3, KREMEN1, UBL5, ATP5MC1, PPP1R35, RNASEH2C, FBXL15

Study: GSE136235
